# BRD-K23673040_(Naphthalen-1-ylamino)-acetic acid [1-(5-nitro-furan-2-yl)-meth-(E)-ylidene]-hydrazide_HT29_24.0_h_10.0_um

Organism: Homo sapiens
Source: Harmonizome dataset LINCS L1000 CMAP Signatures of Differentially Expressed Genes for Small Molecules
Set type: small molecule perturbation
Association: gene-small molecule associations by differential expression of gene following small molecule perturbation
Measurement: gene expression by L1000 assay

Increased expression (79):
1060P11.3, ADAMTS5, ADM, AKR1C1, AKR1C2, ALDH3A1, ANO1, ASNS, C1S, CBR1, CD24, CD55, CDKN1A, CEBPG, CEMIP, CHIC2, COL14A1, COL2A1, COMP, CTSL, CXCL1, CXCL8, CYP1B1, DCN, DDIT3,
DDIT4, DNAJB9, DUSP1, DUSP5, ELOVL5, EREG, F2RL1, FHL2, FKBP11, FOSL1, FOXC1, GAL, GDF15, GPX7, HMOX1, HSPA13, IGFBP5, IL11, ISG20, KRT18, KRT23, KYNU, LAMA3, LAMC2, MAP1B,
MMP3, MUC4, NTRK2, PDGFA, PENK, PLIN2, POLD4, PTGES, RBP1, S100P, SAT1, SERPINB3, SHTN1, SLC25A14, SLC3A2, SLC7A11, SMAD3, SMOX, SORBS2, SPOCK1, SRGN, SRPX2, STC2, STEAP1, STX1A,
TSPYL5, TUBB2A, UCHL1, UPP1

Decreased expression (47):
- DDX17 (DEAD-box helicase 17)
- TPSAB1 (tryptase alpha/beta 1)
- MAGEA3 (MAGE family member A3)
- GATA2 (GATA binding protein 2)
- ENO3 (enolase 3)
- RGS1 (regulator of G protein signaling 1)
- MTA1 (metastasis associated 1)
- ID2 (inhibitor of DNA binding 2)
- EFNB2 (ephrin B2)
- ZMYND8 (zinc finger MYND-type containing 8)
- ZBTB18 (zinc finger and BTB domain containing 18)
- HES1 (hes family bHLH transcription factor 1)
- NRIP1 (nuclear receptor interacting protein 1)
- EPB41L3 (erythrocyte membrane protein band 4.1 like 3)
- ARL6IP5 (ARF like GTPase 6 interacting protein 5)
- NME4 (NME/NM23 nucleoside diphosphate kinase 4)
- PDGFC (platelet derived growth factor C)
- RASA1 (RAS p21 protein activator 1)
- LOXL1 (lysyl oxidase like 1)
- CPA3 (carboxypeptidase A3)
- PODXL (podocalyxin like)
- DMD (dystrophin)
- LYPLA1 (lysophospholipase 1)
- HACD1 (3-hydroxyacyl-CoA dehydratase 1)
- SFTPB (surfactant protein B)
- SESN1 (sestrin 1)
- CCNB2 (cyclin B2)
- SCNN1A (sodium channel epithelial 1 subunit alpha)
- TSPAN13 (tetraspanin 13)
- FLRT3 (fibronectin leucine rich transmembrane protein 3)
- HPRT1 (hypoxanthine phosphoribosyltransferase 1)
- ITM2A (integral membrane protein 2A)
- NEAT1 (nuclear paraspeckle assembly transcript 1)
- HSPB1 (heat shock protein family B (small) member 1)
- RHOBTB3 (Rho related BTB domain containing 3)
- SPARC (secreted protein acidic and cysteine rich)
- SORL1 (sortilin related receptor 1)
- ERBB2 (erb-b2 receptor tyrosine kinase 2)
- RSRP1 (arginine and serine rich protein 1)
- AURKA (aurora kinase A)
- TPSB2 (tryptase beta 2)
- SAMSN1 (SAM domain, SH3 domain and nuclear localization signals 1)
- MAGEA6 (MAGE family member A6)
- BCHE (butyrylcholinesterase)
- ALDH6A1 (aldehyde dehydrogenase 6 family member A1)
- SLC26A2 (solute carrier family 26 member 2)
- CSNK2A1 (casein kinase 2 alpha 1)
